CPC006 SKLU1 6H-ro 28-1675 ?-160.0
Homo sapiens, Enrichr library LINCS L1000 Chem Pert

Set type: genes differentially expressed after treatment with a drug or compound
Resource: https://clue.io/

Up-regulated or higher (84):
ABCC2, ACSF2, ADCY2, ADH5, AKR1C1, ANK1, ANXA2P1, AP2S1, AP3S2, APBB1, APMAP, AQP1, ARHGEF3, ASPH, ASPN, BAZ2A, BIRC3, BLK, C5, CACNA1I, CACNG5, CARMIL1, CCL25, CCPG1, CD244,
CDC14B, CLDN7, CRK, CRY2, DDX47, DLEC1, DMAC2, DPT, E2F2, ECPAS, EI24, EMC7, ENPP1, ENSA, FBXL12, FERMT2, GGA2, GPX1, GSTZ1, HDAC6, HEMK1, HFE, HLA-DRA, HMOX1, HOXB8,
HSD17B11, IL13RA1, IL27RA, IRS1, ITGA8, KDM2A, KIF5B, KIF5C, LAP3, LLPH, LOX, MCTP1, MIS18A, MNAT1, OSM, PCDH7, PHKB, POLR1C, PRKAG2, PSG1, PTPRJ, RFC5, SYTL2, TAOK2, TGFB2,
TMCO1, TMEM109, TMEM97, TRIM13, TSEN2, UBQLN2, UNC93B1, ZNF512B, ZWILCH

Down-regulated or lower (65):
- CLTB (clathrin light chain B)
- ATG12 (autophagy related 12)
- GRIN1 (glutamate ionotropic receptor NMDA type subunit 1)
- NPEPL1 (aminopeptidase like 1)
- ASMT (acetylserotonin O-methyltransferase)
- BMP7 (bone morphogenetic protein 7)
- AURKA (aurora kinase A)
- UBE2J1 (ubiquitin conjugating enzyme E2 J1)
- DLK2 (delta like non-canonical Notch ligand 2)
- F3 (coagulation factor III, tissue factor)
- BABAM2 (BRISC and BRCA1 A complex member 2)
- BLOC1S1 (biogenesis of lysosomal organelles complex 1 subunit 1)
- B3GALT1 (beta-1,3-galactosyltransferase 1)
- ADAM17 (ADAM metallopeptidase domain 17)
- BLNK (B cell linker)
- ICAM2 (intercellular adhesion molecule 2)
- HNRNPH2 (heterogeneous nuclear ribonucleoprotein H2)
- PCLAF (PCNA clamp associated factor)
- GFUS (GDP-L-fucose synthase)
- OXCT1 (3-oxoacid CoA-transferase 1)
- CCS (copper chaperone for superoxide dismutase)
- ACSL5 (acyl-CoA synthetase long chain family member 5)
- LINC01587 (long independently transcribed non-coding RNA 1587)
- LDHC (lactate dehydrogenase C)
- COPB2 (coat protein complex I subunit beta 2)
- PRKACA (protein kinase cAMP-activated catalytic subunit alpha)
- LINC01565 (long independently transcribed non-coding RNA 1565)
- CD84 (CD84 molecule)
- GATA3 (GATA binding protein 3)
- ZSCAN12 (zinc finger and SCAN domain containing 12)
- CALM1 (calmodulin 1)
- ZNF79 (zinc finger protein 79)
- ASGR1 (asialoglycoprotein receptor 1)
- COG7 (component of oligomeric golgi complex 7)
- GPR85 (G protein-coupled receptor 85)
- ADAMTS2 (ADAM metallopeptidase with thrombospondin type 1 motif 2)
- ABCC6 (ATP binding cassette subfamily C member 6)
- AIMP2 (aminoacyl tRNA synthetase complex interacting multifunctional protein 2)
- DHRS7B (dehydrogenase/reductase 7B)
- ZNF783 (zinc finger protein 783)
- GRM1 (glutamate metabotropic receptor 1)
- REEP4 (receptor accessory protein 4)
- CYP1A1 (cytochrome P450 family 1 subfamily A member 1)
- FSD1 (fibronectin type III and SPRY domain containing 1)
- HLA-DMA (major histocompatibility complex, class II, DM alpha)
- ZYX (zyxin)
- COL11A1 (collagen type XI alpha 1 chain)
- GSDME (gasdermin E)
- CENPC (centromere protein C)
- NGRN (neugrin, neurite outgrowth associated)
- CLINT1 (clathrin interactor 1)
- CASP6 (caspase 6)
- AKR7A3 (aldo-keto reductase family 7 member A3)
- ZNHIT3 (zinc finger HIT-type containing 3)
- HTR3A (5-hydroxytryptamine receptor 3A)
- GYG2 (glycogenin 2)
- AZI2 (5-azacytidine induced 2)
- SCP2 (sterol carrier protein 2)
- MBNL1 (muscleblind like splicing regulator 1)
- ZNHIT6 (zinc finger HIT-type containing 6)
- C2orf72 (chromosome 2 open reading frame 72)
- DEXI (Dexi homolog)
- UBE2L6 (ubiquitin conjugating enzyme E2 L6)
- CNOT4 (CCR4-NOT transcription complex subunit 4)
- ZNHIT2 (zinc finger HIT-type containing 2)
